# BRD-A50774520_-666_MCF7_6.0_h_10.0_um

Organism: Homo sapiens
Source: Harmonizome dataset LINCS L1000 CMAP Signatures of Differentially Expressed Genes for Small Molecules
Set type: small molecule perturbation
Association: gene-small molecule associations by differential expression of gene following small molecule perturbation
Measurement: gene expression by L1000 assay

Increased expression (120):
- 1060P11.3
- AAK1 (AP2 associated kinase 1)
- ABHD4 (abhydrolase domain containing 4, N-acyl phospholipase B)
- ADM (adrenomedullin)
- AKR1C1 (aldo-keto reductase family 1 member C1)
- AKR1C2 (aldo-keto reductase family 1 member C2)
- ANXA1 (annexin A1)
- APOBEC3B (apolipoprotein B mRNA editing enzyme catalytic subunit 3B)
- ARAP2 (ArfGAP with RhoGAP domain, ankyrin repeat and PH domain 2)
- ASNS (asparagine synthetase (glutamine-hydrolyzing))
- ATF3 (activating transcription factor 3)
- ATF4 (activating transcription factor 4)
- ATP2B1 (ATPase plasma membrane Ca2+ transporting 1)
- ATP6V1D (ATPase H+ transporting V1 subunit D)
- CD9 (CD9 molecule)
- CEBPA (CCAAT enhancer binding protein alpha)
- CEBPG (CCAAT enhancer binding protein gamma)
- CEMIP (cell migration inducing hyaluronidase 1)
- CHAC1 (ChaC glutathione specific gamma-glutamylcyclotransferase 1)
- CHORDC1 (cysteine and histidine rich domain containing 1)
- CLIC4 (CLIC family member 4)
- COCH (cochlin)
- CTH (cystathionine gamma-lyase)
- CXCL8 (C-X-C motif chemokine ligand 8)
- CYP1A1 (cytochrome P450 family 1 subfamily A member 1)
- DDIT3 (DNA damage inducible transcript 3)
- DDIT4 (DNA damage inducible transcript 4)
- DNAJB4 (DnaJ heat shock protein family (Hsp40) member B4)
- DUSP1 (dual specificity phosphatase 1)
- DUSP5 (dual specificity phosphatase 5)
- EGR1 (early growth response 1)
- EGR3 (early growth response 3)
- EMP1 (epithelial membrane protein 1)
- EPHA2 (EPH receptor A2)
- FABP5 (fatty acid binding protein 5)
- FGF2 (fibroblast growth factor 2)
- FOSB (FosB proto-oncogene, AP-1 transcription factor subunit)
- FOSL1 (FOS like 1, AP-1 transcription factor subunit)
- FOSL2 (FOS like 2, AP-1 transcription factor subunit)
- GADD45A (growth arrest and DNA damage inducible alpha)
- GADD45B (growth arrest and DNA damage inducible beta)
- GARS1 (glycyl-tRNA synthetase 1)
- GCLM (glutamate-cysteine ligase modifier subunit)
- GULP1 (GULP PTB domain containing engulfment adaptor 1)
- HBEGF (heparin binding EGF like growth factor)
- HCAR3 (hydroxycarboxylic acid receptor 3)
- HERPUD1 (homocysteine inducible ER protein with ubiquitin like domain 1)
- HMOX1 (heme oxygenase 1)
- HSPA1A (heat shock protein family A (Hsp70) member 1A)
- HSPA6 (heat shock protein family A (Hsp70) member 6)
- HSPA8 (heat shock protein family A (Hsp70) member 8)
- HSPH1 (heat shock protein family H (Hsp110) member 1)
- HTATIP2 (HIV-1 Tat interactive protein 2)
- IER5 (immediate early response 5)
- IFRD1 (interferon related developmental regulator 1)
- IGF2BP2 (insulin like growth factor 2 mRNA binding protein 2)
- IL1R2 (interleukin 1 receptor type 2)
- ISG20 (interferon stimulated exonuclease gene 20)
- KDM5A (lysine demethylase 5A)
- KLF10 (KLF transcription factor 10)
- KLF4 (KLF transcription factor 4)
- KLF5 (KLF transcription factor 5)
- KLF6 (KLF transcription factor 6)
- LIF (LIF interleukin 6 family cytokine)
- MAFF (MAF bZIP transcription factor F)
- MAFG (MAF bZIP transcription factor G)
- MAP1LC3B (microtubule associated protein 1 light chain 3 beta)
- ME1 (malic enzyme 1)
- MLF1 (myeloid leukemia factor 1)
- MMP7 (matrix metallopeptidase 7)
- MSLN (mesothelin)
- MYC (MYC proto-oncogene, bHLH transcription factor)
- NAMPT (nicotinamide phosphoribosyltransferase)
- NFIL3 (nuclear factor, interleukin 3 regulated)
- NQO2 (N-ribosyldihydronicotinamide:quinone dehydrogenase 2)
- NR4A2 (nuclear receptor subfamily 4 group A member 2)
- NR4A3 (nuclear receptor subfamily 4 group A member 3)
- NTS (neurotensin)
- P4HA2 (prolyl 4-hydroxylase subunit alpha 2)
- PCK2 (phosphoenolpyruvate carboxykinase 2, mitochondrial)
- PDGFA (platelet derived growth factor subunit A)
- PHLDA1 (pleckstrin homology like domain family A member 1)
- PHLDA2 (pleckstrin homology like domain family A member 2)
- PIR (pirin)
- PKP1 (plakophilin 1)
- PLAUR (plasminogen activator, urokinase receptor)
- PPP1R15A (protein phosphatase 1 regulatory subunit 15A)
- PTP4A1 (protein tyrosine phosphatase 4A1)
- RELB (RELB proto-oncogene, NF-kB subunit)
- RGCC (regulator of cell cycle)
- RHOF (ras homolog family member F, filopodia associated)
- RND3 (Rho family GTPase 3)
- RNF19B (ring finger protein 19B)
- S100P (S100 calcium binding protein P)
- SEL1L3 (SEL1L family member 3)
- SERPINH1 (serpin family H member 1)
- SERTAD2 (SERTA domain containing 2)
- SFN (stratifin)
- SLC1A4 (solute carrier family 1 member 4)
- SLC2A3 (solute carrier family 2 member 3)
- SLC7A11 (solute carrier family 7 member 11)
- SMAD3 (SMAD family member 3)
- SMOX (spermine oxidase)
- SPAG9 (sperm associated antigen 9)
- SPRR1A (small proline rich protein 1A)
- SPRR3 (small proline rich protein 3)
- SPRY2 (sprouty RTK signaling antagonist 2)
- SRGN (serglycin)
- STEAP1 (STEAP family member 1)
- STK17A (serine/threonine kinase 17a)
- TES (testin LIM domain protein)
- TMEM158 (transmembrane protein 158)
- TNFRSF12A (TNF receptor superfamily member 12A)
- TRIB1 (tribbles pseudokinase 1)
- TUBB2A (tubulin beta 2A class IIa)
- TXNRD1 (thioredoxin reductase 1)
- UCHL1 (ubiquitin C-terminal hydrolase L1)
- UPP1 (uridine phosphorylase 1)
- WARS1 (tryptophanyl-tRNA synthetase 1)
- ZFP36 (ZFP36 zinc finger CCCH-type)

Decreased expression (71):
TOP2A, RARRES1, ARHGEF3, SOX4, GOLGA8B, HMGCS2, MXRA5, PIK3R3, MLEC, KHDC4, PSRC1, CXCL12, PEG10, CA12, ARHGDIB, TNFSF10, NR2F2, MGP, DEPTOR, HOXC6, TOX3, GSTM3, ZWINT, C7, GTSE1,
SCNN1A, ATF5, SDC2, NHERF1, CAMK2N1, CD14, TIMP3, GALNT6, SRSF1, CDK1, MINDY1, HES1, ADIRF, EPB41L3, A2M, ASB13, PDCD4, GINS1, NDRG2, HEY1, FLNB, GNG11, CCNF, TBC1D9, MARCKSL1,
SORL1, CCNA2, MARCKS, IGFBP5, IGF1, GATM, TFF3, ERBB3, AGR2, FAM13A, MCM3, WFS1, NR2F1, ASCL1, OLFM4, LAMB1, LRRC17, MMP9, RHOBTB3, B3GNT1, ATP2A3
